CPC006 HT29 24H-BRD-K66792149-11.1
Homo sapiens, Enrichr library LINCS L1000 Chem Pert

Set type: genes differentially expressed after treatment with a drug or compound
Resource: https://clue.io/

Up-regulated or higher (215):
AASS ABCA1 ABCA5 ABHD17B ACSBG1 ACTG1 ADAM17 ADD3 ADM AHR AHSG AK2 AKR1A1 AKR1B1 AKT3 ALDH3A1 ALDOB ALOX5AP AMDHD2 ANKRA2 ANKRD12 ANXA11 ANXA2P1 AP1M2 APEH
APMAP APOB APOE ARHGAP25 ARHGAP28 ARHGDIA ARHGEF10 ARHGEF15 ARHGEF3 ARID4B ARPC2 ASIC2 ASMTL ASRGL1 ATG9A ATP11A ATP2A3 ATP2B1 ATP2B3 ATP6V1C1 ATRAID ATXN2L B3GALT1 BAHCC1 BAP1
BBS4 BCL11B BHLHE40 BNC2 BNIP3 BRF2 BRS3 BTG3 BUB1 C11ORF48 C1QA CA5BP1 CALM1 CAP1 CAPZA2 CARD10 CASKIN2 CCDC106 CCDC144A CCDC186 CCKAR CCL19 CCL25 CCR9 CD81
CD84 CD86 CDC40 CDH15 CDHR1 CDK12 CDKN1C CDKN2A CDKN3 CEBPD CENPI CENPM CENPS CEP72 CEP76 CFAP68 CFH CGGBP1 CHMP1B CHRNA9 CHRNG CLCN3 CLEC4M CLN3 CLN8
CMKLR1 CNPY2 COL6A3 CORT CRAT CRBN CREB1 CREB3L1 CRYGA CST8 CTBP1 CTBP2 CTIF DCAF10 DCAF11 DCAF6 DDIT4 DDX31 DLEC1 DNAI2 DPM2 DRAM1 DRD1 DST DYRK2
EDEM3 EHMT1 EMSY EP300 EPHA3 EPS8 ERAP1 ERGIC3 ERLIN1 ESD EXOSC5 F11R FAM149B1 FBXO11 FDFT1 FGF5 FN1 FOXRED2 GABRB3 GAS2 GATA1 GBX2 GMPPA GOSR1 GPR22
GYS1 H2BC8 H4C8 HADHA HDC HEBP1 HEMK1 HIC2 HLF HLTF HNF4G HNRNPAB HOMER2 HOXA11 IL21R INPP5D INTS3 INVS ITGB3BP IVNS1ABP JPT2 KBTBD2 KIF5C LAMB4 LDB1
LSM14A MAGOHB MAIP1 MARS1 MPC2 MPIG6B MYO10 NALF2 NPBWR2 OAT OR10J1 PKP3 PLS1 PMM2 PMP22 POLD4 POP4 PPARG PTK2B PWP1 RABL6 RAC2 RBMX RFC5 RNF34
SH3BP5 SORBS3 SPACA9 STIMATE SYNGR3 TANC2 TLE6 TM9SF2 TMCC1 TMEM59L TPI1 TSPAN3 VAV3 VWA7 XPNPEP2

Down-regulated or lower (157):
ABCD3, ABHD2, ACKR4, ACTR5, ADAM5, ADAMTS2, ADAMTS7, ADD3, AGGF1, AJAP1, AKAP1, AKR1C1, ALAD, AMH, AMOT, ANKRD36BP2, AP1S1, APAF1, APPBP2, ARL6IP4, ARNT, ARRB1, ARSD, ASB1, ASPM,
ASS1, ATP5MJ, ATP6V1D, AURKA, B4GALT7, BCL6, BRAP, BTN3A1, C11orf58, CACNA1I, CALM3, CALU, CAPN1, CARS2, CCNC, CD47, CD84, CD86, CDC14A, CDH11, CDK10, CDKL5, CHERP, CHL1, CHML,
CHST3, CLCA1, CLEC5A, CLINT1, CLPX, CMPK1, COA1, COL4A3, COPB2, COPS7B, COPS8, CPNE1, CPNE3, CPSF7, CRISP3, CRK, CRKL, CTTN, CXCL1, CYB5B, CYP1A1, DCAKD, DDR1, DEGS1, DGCR5,
DNAJB1, DOCK9, DPF2, DPT, DPYS, EBP, ECEL1, EFCAB14, EGFR, ELAVL1, EPHA4, EXOSC4, FCAR, FERMT2, FTSJ1, G3BP1, GFI1B, GK, GMNN, GPATCH3, GPLD1, GPX1, GRK3, GTF2A1, GTF2E2,
GUCY1A2, GYG2, H2AC8, H2AZ2, H2BC8, HMOX2, IFNA2, ISYNA1, ITGB4, ITGB5, KIFBP, KIR2DS5, LHFPL6, LRRC41, LSR, NENF, NOTCH1, NPY6RP, NR4A3, NRAS, NUP133, OPRM1, OTOF, OXCT1, PAH,
PAICS, PIK3R3, PIP4K2B, PLCB3, PLPBP, POLG2, PPIG, PPP1R7, PPP2R5D, PPY, PRKACA, PRUNE1, PSMB10, RAB27A, RETREG2, RPL39L, SACK1E, SHB, SLC26A1, SMYD3, STAT5B, SUGCT, TBC1D31, TCF20, TGFBR2,
TIMM17B, TMT1A, UBE2L6, VCAM1, WASF3, WIPI1, ZDHHC6
